CRCGN015_MCF10A_48H:M01
Homo sapiens, Harmonizome dataset Carcinogenome Chemical Perturbation Carcinogenicity Signatures

nitromethane 99.8 um perturbation at 48 h in MCF10A (Carcinogenome)

Set type: small molecule perturbation
Association: gene-small molecule perturbation associations by differential expression of gene following small molecule perturbation
Measurement: gene expression by L1000 assay

Increased expression (8):
- PACSIN3 (protein kinase C and casein kinase substrate in neurons 3)
- TOMM34 (translocase of outer mitochondrial membrane 34)
- ILK (integrin linked kinase)
- IFIT3 (interferon induced protein with tetratricopeptide repeats 3)
- OAS3 (2'-5'-oligoadenylate synthetase 3)
- OAS1 (2'-5'-oligoadenylate synthetase 1)
- SECTM1 (secreted and transmembrane 1)
- RTF2 (replication termination factor 2)

Decreased expression (19):
- MT2A (metallothionein 2A)
- VPS28 (VPS28 subunit of ESCRT-I)
- EIF5 (eukaryotic translation initiation factor 5)
- S100A8 (S100 calcium binding protein A8)
- RPIA (ribose 5-phosphate isomerase A)
- MELK (maternal embryonic leucine zipper kinase)
- TM9SF3 (transmembrane 9 superfamily member 3)
- PRKCQ (protein kinase C theta)
- NFKBIE (NFKB inhibitor epsilon)
- KRT14 (keratin 14)
- MYO5A (myosin VA)
- CREG1 (cellular repressor of E1A stimulated genes 1)
- GLOD4 (glyoxalase domain containing 4)
- TBC1D31 (TBC1 domain family member 31)
- KIF21B (kinesin family member 21B)
- FKBP11 (FKBP prolyl isomerase 11)
- CSRP2 (cysteine and glycine rich protein 2)
- YJU2B (YJU2 splicing factor homolog B)
- EFL1 (elongation factor like GTPase 1)
